# BRD4_knockdown_223_GSE50865

Organism: Homo sapiens
Source: Enrichr library Kinase Perturbations from GEO
Set type: genes differentially expressed after knockdown, knockout, mutation or overexpression of the named gene
Resource: http://www.ncbi.nlm.nih.gov/geo/

Up-regulated or higher (300):
ABITRAM ABRAXAS2 ACO2 ACOT7 ACTR8 AGGF1 AIF1L ALG8 ANKRD54 APH1B AREG ARL3 ARL6IP4 ARL6IP5 ARPC1B ASB8 ATP5PB ATP6AP2 ATP6V0D1 ATP6V0E1 ATP6V1D ATP6V1F ATRAID BACH1 BET1
BKGD BRD2 BRK1 BZW1 CANX CAPZA1 CARHSP1 CCM2 CCNYL1 CDK10 CDS2 CEP20 CHAC1 CHCHD4 CHKA CHMP2A CHMP4B CHTF8 CIAO2A CIRBP CISD1 CLIC4 CMTM3 CNIH1 CNIH4
COMTD1 COPZ1 COX14 COX19 CSNK1G2 CSRP2 CTBP1 DARS2 DAZAP2 DBNL DCBLD2 DDA1 DENND5A DERL2 DHX35 DNAJB4 DPH3 DPM2 DPM3 DTNBP1 DUSP1 DUSP2 DUSP4 DUSP6 DYNC2LI1
DYNLL2 EEF1B2 EFR3A EGR1 EIF3K EPS8 EXOSC9 FAM114A2 FBXO33 FBXW7 FDX1 FH FLYWCH1 FNIP2 FOS FSTL1 G3BP1 GADD45A GALNT2 GCDH GCH1 GCLC GHITM GIPC1 GLYR1
GON4L GPX8 GRPEL1 GXYLT1 H2AZ2 H2BC10 H2BC11 H3C8 HCFC1R1 HHAT HIGD2A HSD17B4 HSPB1 IER2 IER3 IFIT3 IFRD1 INAFM1 IST1 IWS1 KNOP1 KPNA1 LACTB LAMP2 LAMTOR3
LARGE1 LEPROT LLPH LOC102288414 LPCAT3 LRPPRC LRRC8A M6PR MAPKAPK3 MED10 MED7 MIS18A MMACHC MORN2 MRPL10 MRPL36 MRPL48 MRPS6 MSANTD4 MYC NDUFA5 NDUFA6 NDUFA9 NDUFB10 NDUFV2
NEDD8 NEK9 NFKBIA NIPA2 NIPSNAP3A NKIRAS2 NPDC1 NRBF2 NUPR1 OLFML2B ORMDL1 OSBPL2 OSER1 OVCA2 OXLD1 PAIP2 PDIK1L PDPK1 PDPN PEA15 PFAS PHAX PHF20 PHLDA1 PIGP
PIP5K1A PITPNA PLBD2 PLEKHF1 PLK3 PLPBP PLXNA2 PNP POFUT2 POLD4 POLR1D POLR2G POMGNT1 PON3 PPDPF PPP1R12A PPP1R18 PPP4R1 PPTC7 PRADC1 PRKX PSENEN QDPR RAB10 RAB22A
RAB3GAP1 RARS1 RELL1 RETREG1 RETREG2 RHEBL1 RNASEH2C RNF115 RPA3 RPL17 RPL5 RPS20 RPS21 RPS24 RRAGC RTN3 RUNX1 SAT1 SDC4 SDHB SELENOO SERF2 SERINC1 SERPINE1 SFT2D1
SGK1 SKP1 SLC25A46 SLC30A9 SLC35A1 SLC35F5 SMARCAD1 SMPD4 SNAP23 SNX33 SNX8 SPAST SRP14 SRPK1 SRXN1 STAMBP STX16 SUMF1 SUMO1 SUSD6 SWI5 SYDE1 TAF12 TAX1BP3 TBCEL
TFB1M TFB2M THAP12 TIMM8B TIMP1 TIMP3 TMBIM1 TMCO1 TMEM14C TMEM183A TMEM203 TMEM208 TMEM230 TMEM256 TMEM50A TMX1 TOR2A TOX4 TPP1 TPRKB TRAP1 TRAPPC1 TRAPPC10 TRAPPC11 TRAPPC2
TRAPPC2L TSN TTC13 TUBA1A UBE2G2 UBL7 UBXN6 UFSP2 UGP2 UQCR10 VDAC3 VMA12 VMP1 WDR82 WTIP XDH YEATS4 YIPF3 YWHAQ ZC3H11A ZDHHC4 ZFAND2B ZMYM5 ZNHIT1 ZSWIM7

Down-regulated or lower (300):
AAAS, ACOT9, ADH7, ADM, AHCYL1, AIFM1, ALDH1L2, AMD1, ANKRD27, ANXA3, ARHGAP22, ARMC10, ARMC8, ATP6V1A, AURKB, BAG1, BAG4, BBS12, BCKDHB, BCL2L15, BGN, BLTP3B, BPGM, C1S, CAPN2,
CAPN6, CARMIL1, CASP1, CAVIN2, CBR3, CCN4, CCNA2, CCNB2, CCND1, CCND2, CCT6A, CDC20, CDC42EP1, CDC42EP3, CDH6, CDR2, CHST12, CKS2, CLMP, COG1, COL3A1, COL6A3, COPB1, CRELD2, CRLF3,
CTDSP2, CTH, CTTNBP2NL, DAB2IP, DBR1, DDIT4, DDX46, DEPDC1B, DGKA, DIPK1A, DIS3, DKC1, DLAT, DNAJA2, DNAJC12, DNAJC15, DNAJC24, DUSP9, ECH1, ECI1, EEF1E1, EIF1AD, EIF1AY, EIF2S3, EIF4ENIF1,
ELOVL4, ERMP1, ERO1A, FABP5, FAM110C, FAM131B, FAM216A, FAM3C, FASN, FKBP1A, FRK, FUNDC1, GALNT1, GASK1B, GCLM, GLG1, GLRX, GLRX2, GLTP, GNPTAB, GPC4, GPRASP3, GPT2, GPX1, GSDME,
GSR, GTF2B, GUSB, GZF1, HACD1, HARS1, HAUS4, HK2, HMCES, HMGCS1, HNRNPDL, HNRNPU, HOXD9, HSPH1, IDH1, IFI30, IL18RAP, IL33R, INMT, IPO4, ISOC1, ITGA6, KDM2B, KIF2C, KIFC3,
KLF4, KPNA2, KPNB1, LARS1, LBR, LHFPL2, LOXL2, LOXL3, LPAR1, LRWD1, LUZP1, LY6E, MAGEH1, MAGT1, MAN2A1, MANF, MAOA, MBNL3, MED21, MEDAG, MMP13, MMP2, MNS1, MORC4, MORF4L2,
MPZL1, MRPS30, MSL3, MTHFD2L, MTMR10, MTMR4, MTPN, MTX2, NAF1, NDC1, NDRG4, NET1, NHLRC2, NMI, NOB1, NOP10, NOP14, NOP56, NRAS, NTAN1, NUP205, OARD1, OAT, ORC2, PABPC4,
PABPN1, PAICS, PCDH18, PCOLCE, PDGFC, PDGFRA, PDXK, PFDN4, PFN2, PITPNB, PITX2, PKIA, PKN2, PKP4, PLA2G4A, PLAUR, PLEC, PLK1, PLK4, PLPP5, PMP22, PPA1, PPAN, PPIC, PPP2CA,
PPRC1, PRDM8, PRIM1, PRMT1, PRPS1, PRPSAP1, PSMD5, PSME2, PSPH, PTP4A2, PTPN12, PTPRE, PUM1, PUS10, RAB30, RANGRF, RBM8A, RBMS1, RBMS3, RBPJ, RCC1, RCOR2, RNF14, RNF6, RNF7,
RRP1B, RUVBL1, RWDD4, SAP130, SCD, SDF2L1, SEC23A, SEC24D, SEC31A, SEC61A2, SERP1, SERPINF1, SERPINH1, SF3B1, SH3BP4, SHC1, SHMT1, SLC14A1, SLC25A33, SLCO3A1, SMS, SNAI2, SNX21, SPRR1A, SQLE,
SREBF1, SRPRB, SRSF6, ST3GAL4, STEAP1, STX18, SURF4, SWAP70, SYNCRIP, TAF5, TATDN2, TCEAL8, TCOF1, TENT4B, TEX10, TEX30, THBD, THBS1, THY1, TIMM23, TIMM8A, TK1, TMEM126A, TMEM70, TOR1AIP2,
TPBG, TPM3, TRIP10, TSPAN6, TTC23, TWF2, TXNRD3, TYW5, UBA5, UBE2T, UNC5B, UQCRB, USP1, UTP6, VEGFC, VEGFD, VRK2, WDHD1, WEE1, WWTR1, XBP1, YAP1, ZFPL1, ZNF275, ZNF639

Study: GSE50865
